Gene list: CPC007 MCF7 6H-BRD-K16472144-10.0
Species: Homo sapiens
Database: Enrichr library LINCS L1000 Chem Pert
Set type: genes differentially expressed after treatment with a drug or compound
Resource: https://clue.io/

Up-regulated or higher (71):
MTMR7 TEAD3 NCR3 ALDH3A2 IGHMBP2 DYNLT3 KAT8 RGS9 GPD2 ITPR1 WSB2 DTX2 ITCH RREB1 WNT7A IQGAP1 AFF1 ATP2C1 PKLR CXCR5 IL6ST LHCGR ABR MPZL1 MEIS3P1
LYST KCNQ2 BMAL1 KCND3 NABP2 PPP1R14B PGAM1 SMYD3 CD44 TJAP1 RPL18 REEP4 MYCBP2 ATP2B2 MAP2K2 ATP1B1 IGF2R EDA2R CTTN CTSL NR4A3 ATG12 CYLD CUL9 FAM149B1
ARL4C CLTB NBR1 NPEPL1 GFUS TRPM3 ZNF148 RPA1 TXNRD1 ADK AHCYL2 CLN5 DTL ANAPC5 CPNE3 RTN3 MSX1 CMPK1 FGF14 BAIAP2 RASA1

Down-regulated or lower (36):
ALDH9A1, AP3D1, APOC4, APOOL, APRT, ARID3B, ASGR2, ASMT, ATG3, ATXN7L1, AURKA, BAHD1, BBX, BCAT1, BMP2K, C9, CACNB1, CLEC1B, CLEC2B, CLSPN, CROCC, EHD1, EIF1AX, EIF3M, GP9,
HLA-DRA, KCTD12, KIF14, NMT1, TGFB1, UBE3C, ZNF783, ZNF79, ZNHIT2, ZNHIT3, ZNHIT6
